Organism: Homo sapiens
Source: Enrichr library RNAseq Automatic GEO Signatures Human
Set type: genes differentially expressed between conditions of a GEO RNA-seq study

Up-regulated or higher (250):
ABI3BP, AC145212.1, ACAT2, ACTG1P20, ADGRG1, ADGRG2, AK4, AK7, AKR1B10, AKR1C3, ALAS1, ALDH1A3, AMOT, ANXA3, APLN, ARHGAP6, ARHGEF28, ARRDC4, AZGP1, BDKRB1, BICDL2, C6orf132, CCDC136, CCDC177, CD163,
CD34, CD38, CD44, CD55, CDA, CDC42BPG, CDH5, CDK6, CDO1, CERS1, CFB, CHI3L2, CHMP1B2P, CILP, CLDN4, CLDN7, CLEC14A, CLEC18A, CNTN4, COL17A1, COL28A1, CPM, CPNE4, CTD-2313D3.1, CTSC,
CTSV, CXCL10, CXCL2, CXCL3, DACH1, DAZL, DCAF12L2, DCLK3, DDX3Y, DEPP1, DHCR24, DHCR7, DNAH5, DRAM1, DRC11, DSEL, EBP, ECSCR, EFEMP1, EGFL6, EGFLAM, EHF, EIF1AY, ELOVL2, EPB41L4B,
EPCAM, EPGN, EPHA1, ERG, ESAM, ESM1, FAM167B, FDFT1, FDPS, FGD5, FGF13, FILIP1L, FLT4, FMO2, FMO3, FST, FZD7, G0S2, GABRG3, GALNT13, GCH1, GFRA1, GFRA2, GJB5, GLB1L2,
GLYATL2, GMDS, GPRC5A, GPX3, GSAP, GSDMC, HCK, HEPHL1, HLA-DOB, HNMT, HSD11B1, HSD11B2, HSD17B7, HYAL1, IGSF22, IGSF9, IKBKE, IL15RA, IL7R, IRX4, ITGB6, ITGB8, IVL, KCNE5, KCNK5,
KDM5D, KLF4, KRT19, LAD1, LAMC2, LDLR, LIPG, LMCD1, LSP1, LVRN, LXN, LYVE1, MACC1, MANSC1, MAPK13, MARCHF3, MARVELD2, MECOM, MMRN2, MTCO1P12, MVK, MYO5C, NAP1L2, NECTIN4, NEK10,
NFIA, NFIB, NLGN4Y, NOXO1, NTN4, OCA2, OCLN, OSBPL10, OSR2, OTOF, PAX9, PCDH12, PCSK9, PDIA3P1, PECAM1, PEG10, PF4, PI3, PIGR, PILRA, PIP, PKP3, PLCXD3, PPARG, PPP1R9A,
PRG4, PRKAG2, PRKY, PROM1, PRUNE2, PTGER2, PTPN5, PTPRD, PTX3, RAB17, RAB25, RARRES1, RBP4, RDH10, RGPD2, RNF144B, RP11-572P18.1, RP11-603J24.9, RP11-727A23.1, RP11-815J4.7, RPL23AP21, RPL23AP25, RPS3AP34, RPS4Y1, S100P,
SCG2, SCNN1A, SEMA3C, SERPINB4, SERPINB7, SERPINE2, SFMBT2, SIX2, SLC16A9, SLC19A3, SLC26A4, SLC2A12, SLC6A14, SLC7A14, SLC9A4, SLCO2B1, SLIT2, SMN1, SOX17, SPTSSB, ST14, STAR, SYBU, SYTL2, TEK,
TFPI, TGFBR3, THSD1, TIE1, TJP2, TMEM131L, TMEM97, TNFAIP2, TNFAIP6, TNIK, TNXB, TSLP, TTC12, TXLNGY, UBD, USP53, USP9Y, UTY, VNN1, VWF, WI2-1896O14.1, WIPF3, WWC1, ZC2HC1C, ZFY

Down-regulated or lower (250):
A2M, ABCA1, ABCC6P1, AC090094.1, AC108938.5, AC156455.2, AC243587.1, ADAM8, ADAMTS14, ADCY1, ADCY3, ADSS1, AHRR, AIG1, AJUBA, AK5, AL049829.1, AL109923.1, ANTXR1, AOPEP, AP000349.1, AP000349.2, APBB2, APCDD1, APCDD1L,
APLP1, AQP1, ARTN, ATP2A1, ATP7B, AXIN2, B3GALT5, BMERB1, BMF, BMP4, C10orf105, C18orf32, C1QTNF6, C5orf15, CA11, CACNA1A, CACNA2D3, CACNG7, CBFA2T3, CCDC68, CD109, CD27, CDH23, CDH24, CDIPTOSP,
CDR1, CEL, CEP250, CHMP4A, CLSTN2, CNIH3, COL13A1, COL23A1, COPZ2, CPE, CRABP1, CSRP2, CST7, CTC-429P9.4, CTSB, CTSF, CYP39A1, DAAM2, DAPK1, DDB2, DIRAS1, DNAJC25-GNG10, DNASE2, DOC2A, DPP6,
DRC10, DUSP4, EEF1A2, EEPD1, EFS, EHD3, EIF4HP2, ELFN1, EMILIN3, ENO1P4, EVC, F13A1, FAT1, FBXO32, FGFR1, FMN1, FSBP, FUCA1, GALNT18, GJA3, GLI1, GOLGA8R, GP1BA, GPR153, GRAMD1B,
GREM1, GRIK2, GTF2IRD1P1, H1-0, HDIP1, HLA-F, HMGA2, HMGN2P3, HMGN2P5, HNRNPA3P6, HPCAL1, HS3ST6, HSPB7, ICAM5, IFNLR1, IL22RA1, INPP5A, INSYN2B, IRGQ, ITGA3, ITPRIPL1, KCNAB2, KCNIP3, KCNMB2, KCNN4,
KIF26B, LBH, LIMD1, LRP4, LRRC32, LRRC46, LRRIQ3, LTK, MAN1B1, MEGF10, MFSD11, MICAL2, MLPH, MMP11, MMP19, MTCL1, MTSS2, MYO10, MYO1D, NAP1L3, NAT16, NCKAP5, NDUFC2-KCTD14, NEDD8-MDP1, NKD1,
NOG, NOL3, NOS1, NPC2, NPTX2, NTM, OLFM2, OSCAR, PADI3, PARD6G, PDE6B, PGAP4, PHACTR3, PHLDA1, PIANP, PIP4K2C, PITPNC1, PLCG2, PMEPA1, PREX1, PRR5L, PSEN2, PTK7, RAB31, RASA4,
RBP1, REEP2, RGS16, RIMS3, RNF144A, RNF157, ROBO2, RP11-244H3.4, RP11-320L11.2, RP11-438J1.1, RP11-488C13.1, RP11-529A4.7, RP11-577H5.5, RP11-977G19.10, RPL23AP53, RRAGD, RTN4RL1, RUNX3, SAMD14, SDK2, SEC14L4, SECTM1, SEMA5A, SEPTIN3, SEPTIN4,
SEPTIN5, SERPINI1, SETD9, SEZ6L2, SFXN3, SHANK1, SLC16A6, SLC1A4, SLC36A1, SLC7A8, SLCO5A1, SNAP25, SOX11, SPRY1, ST3GAL5, ST8SIA5, SULT1A4, SVIL2P, SYT1, TAGLN, TDO2, TFAP2C, TFEB, THRA, THSD4,
TIMP3, TINCR, TK2, TMC1, TMEM169, TNFRSF21, TOP3A, TPCN1, TPPP, TRO, TSC22D3, TSPAN11, TSPAN9, VAC14, VGLL4, WDTC1, WNT5A, WNT7B, ZCCHC14, ZNF415, ZNF536, ZNF618, ZNF689, ZNF704, ZNF781

Gene list: Activators Age-Related Decline Proliferative GSE132383 1
Study: GSE132383
